# Ingenol

Organism: Homo sapiens
Source: Enrichr library LINCS L1000 Chem Pert Consensus Sigs
Set type: genes differentially expressed after treatment with a drug or compound
Resource: https://maayanlab.cloud/sigcom-lincs/#/Download

Up-regulated or higher (248):
CXCL1 ITGA2 TCIM S100A2 KYNU RGS2 PHLDA1 CD58 EGR1 IL11 TFPI2 CD59 TNFRSF12A TLR2 CHIC2 TRIB1 MAP4K4 GPRC5A FAP LIF DUSP5 PHLDA2 EGR3 RFTN1 AMPD3
EPHA2 MCL1 BTG3 HK2 IL32 SLCO4A1 KLF10 CHI3L1 YWHAB QSOX1 STK17A NPAS2 BIK BCL10 LAMC2 RBP1 DRAM1 CTSL AMIGO2 PLEK2 SPHK1 SMAD3 TGFA SRPX2 IL6
PLIN2 IFI27 F2RL1 PTPN12 THBS1 MMP7 CXCL6 FABP4 CD44 PLAU NUP58 MMP1 PPIF SMURF2 STX1A IER2 CXCL2 RGS4 LRP10 PTPRE FST PLAT GREM1 ADAM8 AKAP12
PTHLH NR4A2 KRT17 IL1B F3 EGR2 ENC1 TSPAN5 IL4R PITPNC1 S100A12 KLF6 COL6A3 SOX9 MGLL EFHD2 ZC3H12A KRT23 SAT1 AREG CXCL8 TNIP1 NAMPT ADORA2B UPP1
TM4SF1 PTGS2 GLIPR1 CHST11 EREG RBMS1 MAFF MMD TNFAIP6 CREM GEM IL7R AGO2 MMP9 G0S2 ELK3 GOLT1B LCN2 JUNB NT5E UBE2E3 FOSL1 HMGA2 ALDH1A3 KCNK1
BHLHE40 ITGAV SQOR ASPH CD83 GSTO1 HMGA1 CD55 PMEPA1 SUSD6 CXCL3 WSB2 GFPT2 CD9 PDLIM4 VEGFC IFNGR2 SCG5 MMP10 S100P UGCG SERPINB8 TRAF1 PI3 MMP12
S100A9 ADGRE5 IER3 B4GALT5 PRSS3 BCL2A1 KLK6 MET RHOF COL10A1 HBEGF TMEM158 CDCP1 INPP1 SDC4 DUSP4 PTX3 LSR STC1 FNDC3B INAVA IL24 ISG20 NFKB1 KDM6B
BMP2 NAV3 SFN DKK1 INHBA CCL2 IKBKE PTS TNFAIP3 TSC22D1 SGK1 DDX21 SERPINE2 MARCKSL1 ALCAM ITGB5 SLC35G2 SOX4 CCL4 SLPI IL13RA2 WTAP CCL20 PLAUR ADAM19
CEP170 TICAM1 TACSTD2 SPRY2 FXYD5 NFKBIA CTSB LTB HOMER1 PFKFB3 ICAM1 UXS1 ITGA5 IL1A SPRY4 BIRC3 CXCL5 JAG1 MYC KRT7 CLEC2B CTSS MICAL2 DUSP6 CCN1
LAMB3 NAB1 ANGPTL4 RELB ITPR3 CDKN1A TOMM34 STEAP1 CEMIP EVI2A ALOX5AP COL4A5 TNFAIP8 NPC1 PNP LPXN VCAM1 GCH1 DCBLD2 SLC20A1 SOD2 TFRC EMP1

Down-regulated or lower (235):
ABCB6, ABHD4, ACSM3, ACTA1, ADA2, ADCY9, ADH1B, ADIRF, AGBL5, AGT, AKR1C3, ALDH1A1, ALDH4A1, ALDH6A1, AMACR, AMT, ANKMY2, ANXA9, APOB, APOC3, ARG2, ASNS, ASS1, ATF4, ATP1A2,
ATP5MC2, BAG3, BBS1, BEX1, BLNK, BRD8, BSCL2, CALCA, CALD1, CBS, CBX1, CCNB1IP1, CDH1, CDK5RAP3, CEP68, CES2, CFD, CHAC1, CHEK2, CHRDL1, CLEC3B, CLU, COBLL1, CPE, CPS1,
CRYAB, CTH, CXCL12, CYFIP2, DACH1, DAG1, DAPK1, DBP, DCXR, DDB2, DDIT3, DEPTOR, DMD, DNAJB1, DNAJB4, DNTT, E2F8, ECI1, EFEMP1, EHHADH, EHMT2, ENPEP, ENPP2, EPHA3, EPHX1,
EPHX2, ERP29, FABP1, FAM117A, FAM169A, FGFR3, FHL1, FXYD1, FZD2, GAS6, GATM, GCAT, GLO1, GLUL, GPSM2, GSTA1, GSTA4, GTSE1, HERPUD1, HIRA, HLF, HLTF, HMG20B, HMGB2, HMGCS1,
HMGN3, HMGN5, HMMR, HMOX1, HNRNPA1, HOXC6, HSD17B4, HSD17B7, HSPA1A, HSPA4L, HSPA6, HSPB8, ICMT, ID1, ID2, IDH1, IDH2, IFT74, IGFBP2, IGFBP5, IMPA2, IMPACT, ITGA7, KBTBD11, KIF11,
KIF20A, LANCL1, LEPR, LETMD1, LSS, MAFB, MAOA, MATN2, METRN, MID1, MN1, MPHOSPH9, MS4A6A, MTTP, MYLIP, NDUFV1, NEFH, NHERF1, NIPSNAP1, NME4, NR1D2, NUPR1, OARD1, OLFM1, OLFML2A,
OLFML3, OSR2, P4HB, PAN2, PARP2, PBK, PCDH9, PCK2, PCYOX1, PDCD4, PDZK1, PER3, PFKM, PHGDH, PHYH, PIK3C2B, PIR, PITX1, PPL, PPM1H, PPP1R3C, PRC1, PRUNE2, PSAT1, PSPH,
PTPN13, QDPR, QPRT, R3HDM2, RAD9A, RASA4, RASGRP2, REEP1, REG3A, REPIN1, RET, RPA1, SAC3D1, SAXO6, SCD, SCGB2A1, SELENOP, SERPINA6, SESN1, SHMT1, SKP2, SLC15A2, SLC1A4, SLC25A1, SLC27A2,
SLC2A4RG, SLC37A4, SLC3A1, SNX1, SORBS3, SORD, SPATA20, SPG11, SULT2A1, SYBU, SYNC, TECR, TKT, TMEM47, TMEM97, TMT1A, TNNT1, TOP2A, TP53, TPD52, TPD52L1, TRIM22, TSC22D3, TSPAN12, TSPAN13,
TTN, TUBB2B, UGT2B4, UPF3A, UPF3B, VAMP1, XBP1, XPOT, YTHDC2, ZC3H13
